Organism: Homo sapiens
Source: Harmonizome dataset Tahoe Therapeutics Tahoe 100M Perturbation Atlas
Set type: drug perturbation
Association: gene-drug perturbation associations by differential expression of gene following drug perturbation
Measurement: gene expression by RNA-seq

Increased expression (100):
- SOD2 (superoxide dismutase 2)
- FTH1 (ferritin heavy chain 1)
- NAMPT (nicotinamide phosphoribosyltransferase)
- PLOD2 (procollagen-lysine,2-oxoglutarate 5-dioxygenase 2)
- PHLDB2 (pleckstrin homology like domain family B member 2)
- FNDC3B (fibronectin type III domain containing 3B)
- UGCG (UDP-glucose ceramide glucosyltransferase)
- HSP90AB1 (heat shock protein 90 alpha family class B member 1)
- UBC (ubiquitin C)
- GBE1 (1,4-alpha-glucan branching enzyme 1)
- GAPDH (glyceraldehyde-3-phosphate dehydrogenase)
- ENO1 (enolase 1)
- STAT1 (signal transducer and activator of transcription 1)
- EEF1A1 (eukaryotic translation elongation factor 1 alpha 1)
- PLIN2 (perilipin 2)
- ATP2B1 (ATPase plasma membrane Ca2+ transporting 1)
- IFIT2 (interferon induced protein with tetratricopeptide repeats 2)
- BICC1 (BicC family RNA binding protein 1)
- EDIL3 (EGF like and discoidin domains 3)
- ARRDC3 (arrestin domain containing 3)
- MKI67 (marker of proliferation Ki-67)
- ITGB1 (integrin subunit beta 1)
- RPL4 (ribosomal protein L4)
- RND3 (Rho family GTPase 3)
- TOP2A (DNA topoisomerase II alpha)
- HLA-E (major histocompatibility complex, class I, E)
- IFIT3 (interferon induced protein with tetratricopeptide repeats 3)
- HIVEP2 (HIVEP zinc finger 2)
- HIF1A (hypoxia inducible factor 1 subunit alpha)
- P4HA1 (prolyl 4-hydroxylase subunit alpha 1)
- DCBLD2 (discoidin, CUB and LCCL domain containing 2)
- NR3C1 (nuclear receptor subfamily 3 group C member 1)
- EIF2AK2 (eukaryotic translation initiation factor 2 alpha kinase 2)
- NFATC2 (nuclear factor of activated T cells 2)
- MSN (moesin)
- KYNU (kynureninase)
- ANKRD28 (ankyrin repeat domain 28)
- EGR1 (early growth response 1)
- JMJD1C (jumonji domain containing 1C)
- EEF2 (eukaryotic translation elongation factor 2)
- CDCP1 (CUB domain containing protein 1)
- BNIP3 (BCL2 interacting protein 3)
- RPS2 (ribosomal protein S2)
- MX1 (MX dynamin like GTPase 1)
- ZNF292 (zinc finger protein 292)
- TXNIP (thioredoxin interacting protein)
- TNFAIP3 (TNF alpha induced protein 3)
- CENPF (centromere protein F)
- NFKBIZ (NFKB inhibitor zeta)
- NPM1 (nucleophosmin 1)
- GALNT2 (polypeptide N-acetylgalactosaminyltransferase 2)
- CALD1 (caldesmon 1)
- PLPP3 (phospholipid phosphatase 3)
- PFKFB3 (6-phosphofructo-2-kinase/fructose-2,6-biphosphatase 3)
- STAT3 (signal transducer and activator of transcription 3)
- ZFP36L1 (ZFP36 like 1 zinc finger CCCH-type)
- RB1CC1 (RB1 inducible coiled-coil 1)
- SYAP1 (synapse associated protein 1)
- BASP1 (brain abundant membrane attached signal protein 1)
- PRKCSH (PRKCSH beta subunit of glucosidase II)
- LAMP2 (lysosome associated membrane protein 2)
- TENT5A (terminal nucleotidyltransferase 5A)
- TMF1 (TATA element modulatory factor 1)
- OSMR (oncostatin M receptor)
- TAPBP (TAP binding protein)
- APLP2 (amyloid beta precursor like protein 2)
- IFIT1 (interferon induced protein with tetratricopeptide repeats 1)
- B2M (beta-2-microglobulin)
- CCNL1 (cyclin L1)
- MBNL1 (muscleblind like splicing regulator 1)
- SNX3 (sorting nexin 3)
- DUSP5 (dual specificity phosphatase 5)
- AHR (aryl hydrocarbon receptor)
- ELL2 (elongation factor for RNA polymerase II 2)
- PABPC1 (poly(A) binding protein cytoplasmic 1)
- STC1 (stanniocalcin 1)
- RHOBTB3 (Rho related BTB domain containing 3)
- TPM3 (tropomyosin 3)
- ZBTB38 (zinc finger and BTB domain containing 38)
- XRN1 (5'-3' exoribonuclease 1)
- YBX3 (Y-box binding protein 3)
- WEE1 (WEE1 G2 checkpoint kinase)
- TIPARP (TCDD inducible poly(ADP-ribose) polymerase)
- SLC2A1 (solute carrier family 2 member 1)
- COL8A1 (collagen type VIII alpha 1 chain)
- PARP14 (poly(ADP-ribose) polymerase family member 14)
- FOXP1 (forkhead box P1)
- VEGFA (vascular endothelial growth factor A)
- CREB5 (cAMP responsive element binding protein 5)
- ATF3 (activating transcription factor 3)
- POLR2A (RNA polymerase II subunit A)
- DDX60L (DExD/H-box 60 like)
- ARL5B (ARF like GTPase 5B)
- CTNNB1 (catenin beta 1)
- ZC3H12C (zinc finger CCCH-type containing 12C)
- BCLAF1 (BCL2 associated transcription factor 1)
- RFX3 (regulatory factor X3)
- IRF1 (interferon regulatory factor 1)
- ANLN (anillin, actin binding protein)
- RPL21 (ribosomal protein L21)

Decreased expression (100):
- FRMD4A (FERM domain containing 4A)
- IQCJ-SCHIP1 (IQCJ-SCHIP1 readthrough)
- VIM (vimentin)
- KCNMA1 (potassium calcium-activated channel subfamily M alpha 1)
- HMGA2 (high mobility group AT-hook 2)
- GLIS3 (GLIS family zinc finger 3)
- TPT1 (tumor protein, translationally-controlled 1)
- COL6A3 (collagen type VI alpha 3 chain)
- FN1 (fibronectin 1)
- HSPA5 (heat shock protein family A (Hsp70) member 5)
- CDH13 (cadherin 13)
- TMSB10 (thymosin beta 10)
- AGAP1 (ArfGAP with GTPase domain, ankyrin repeat and PH domain 1)
- ZFAND3 (zinc finger AN1-type containing 3)
- TRIO (trio Rho guanine nucleotide exchange factor)
- IER3 (immediate early response 3)
- PAPPA (pappalysin 1)
- WSB1 (WD repeat and SOCS box containing 1)
- COL5A1 (collagen type V alpha 1 chain)
- AKAP12 (A-kinase anchoring protein 12)
- FRMPD4 (FERM and PDZ domain containing 4)
- AFF3 (ALF transcription elongation factor 3)
- INTS6 (integrator complex subunit 6)
- SDK1 (sidekick cell adhesion molecule 1)
- AKT3 (AKT serine/threonine kinase 3)
- SLC35F3 (solute carrier family 35 member F3)
- IARS1 (isoleucyl-tRNA synthetase 1)
- DIAPH2 (diaphanous related formin 2)
- IGFBP3 (insulin like growth factor binding protein 3)
- UBE2E2 (ubiquitin conjugating enzyme E2 E2)
- MARCKS (myristoylated alanine rich protein kinase C substrate)
- HSP90B1 (heat shock protein 90 beta family member 1)
- SFRP1 (secreted frizzled related protein 1)
- DST (dystonin)
- TMEM132D (transmembrane protein 132D)
- RPS24 (ribosomal protein S24)
- TANC2 (tetratricopeptide repeat, ankyrin repeat and coiled-coil containing 2)
- OGA (O-GlcNAcase)
- ABCA1 (ATP binding cassette subfamily A member 1)
- RPL37A (ribosomal protein L37a)
- PDE10A (phosphodiesterase 10A)
- RPL35A (ribosomal protein L35a)
- PGK1 (phosphoglycerate kinase 1)
- RBM39 (RNA binding motif protein 39)
- FAM20C (FAM20C golgi associated secretory pathway kinase)
- CANX (calnexin)
- SMYD3 (SET and MYND domain containing 3)
- SMURF2 (SMAD specific E3 ubiquitin protein ligase 2)
- IMMP2L (inner mitochondrial membrane peptidase subunit 2)
- NAP1L1 (nucleosome assembly protein 1 like 1)
- RAI14 (retinoic acid induced 14)
- PTPRK (protein tyrosine phosphatase receptor type K)
- ITGA3 (integrin subunit alpha 3)
- MYH9 (myosin heavy chain 9)
- RAB7A (RAB7A, member RAS oncogene family)
- HNRNPA2B1 (heterogeneous nuclear ribonucleoprotein A2/B1)
- EFNA5 (ephrin A5)
- EGFR (epidermal growth factor receptor)
- MACF1 (microtubule actin crosslinking factor 1)
- KDM3A (lysine demethylase 3A)
- FTL (ferritin light chain)
- GNB1 (G protein subunit beta 1)
- MAGI2 (membrane associated guanylate kinase, WW and PDZ domain containing 2)
- HNRNPH1 (heterogeneous nuclear ribonucleoprotein H1)
- NAV1 (neuron navigator 1)
- IL1RAPL1 (interleukin 1 receptor accessory protein like 1)
- SLC38A2 (solute carrier family 38 member 2)
- MAP4 (microtubule associated protein 4)
- RAD51B (RAD51 paralog B)
- ZCCHC7 (zinc finger CCHC-type containing 7)
- SUPT3H (SPT3 homolog, SAGA and STAGA complex component)
- MAP1B (microtubule associated protein 1B)
- RPLP2 (ribosomal protein lateral stalk subunit P2)
- COL6A2 (collagen type VI alpha 2 chain)
- SLC38A1 (solute carrier family 38 member 1)
- CCBE1 (collagen and calcium binding EGF domains 1)
- RPL23 (ribosomal protein L23)
- TENM2 (teneurin transmembrane protein 2)
- COL4A2 (collagen type IV alpha 2 chain)
- GNAS (GNAS complex locus)
- ADAM12 (ADAM metallopeptidase domain 12)
- COL1A1 (collagen type I alpha 1 chain)
- DLG1 (discs large MAGUK scaffold protein 1)
- HNRNPU (heterogeneous nuclear ribonucleoprotein U)
- TRPC4AP (transient receptor potential cation channel subfamily C member 4 associated protein)
- THBS2 (thrombospondin 2)
- ANKRD11 (ankyrin repeat domain 11)
- TMSB4X (thymosin beta 4 X-linked)
- FBXO11 (F-box protein 11)
- SPDYA (speedy/RINGO cell cycle regulator family member A)
- RPS6 (ribosomal protein S6)
- FMNL2 (formin like 2)
- DDIT3 (DNA damage inducible transcript 3)
- SAMD3 (sterile alpha motif domain containing 3)
- RRBP1 (ribosome binding protein 1)
- PARD3 (par-3 family cell polarity regulator)
- CTNNA1 (catenin alpha 1)
- NCKAP5 (NCK associated protein 5)
- HSPA9 (heat shock protein family A (Hsp70) member 9)
- FYN (FYN proto-oncogene, Src family tyrosine kinase)

Set: Belumosudil (mesylate)_SNU-423
Belumosudil (mesylate) perturbation in SNU-423 cell line (Tahoe Therapeutics)
